Perturbed factor: RBM17 (DataSet_02_100)
Organism: Homo sapiens
Source: KnockTF
Method: differential expression after knockdown or knockout of a transcription factor or cofactor; direction is not given

Most changed genes, in the source's order (500):
SLC4A8 CACNA1F REEP1 MYLK3 FUT1 NRN1L FAM177B GRAMD2A SAMD12 SLC8A2 CPEB1 PRAM1 HIC1 RPH3A TMEM160 PRKCB AANAT DCST2 LIMCH1 CD101 PLD5 BMP7 GUCY2C FLNC HOXD3
GSTT4 DNAI3 ZIC5 PHF21B KRT31 OLFML2B RIPPLY1 TUBA4B SNED1 CCDC74B CD33 NRXN2 RBMS3 SACK1A MAMDC2 RASA3 MYL7 CELP LTK TRERF1 EGF CCDC144BP FOXH1 SLC45A1 LCN8
CLEC2L LOC100133920 EMILIN3 ZNF418 SPOCK1 RNASE10 ACTG2 DNAH6 CACNA1B DRC3 ARHGEF35 CD79A LRRC70 HAPLN2 GOLGA6A SLC1A3 CSF3 WFIKKN2 CDH23 NRG1 TMC1 DACT1 EID3 TCF24 FOS
STIMATE-MUSTN1 FBXL9P MMP23A HTR1D MYCBPAP PILRA HOXC8 TENT5B CHRNB2 VXN HOXC6 NT5M NHERF4 IRF4 TSPO TTLL9 PI15 N4BP3 DPYSL5 PRR19 RTL9 C20orf144 LOC401242 PCDHA11 FAM99B
PDZD4 H2BC9 HBE1 ENHO MGAM ALPL ELFN1 PAX2 ESR1 PRPH2 DLGAP3 GDPD2 SCHIP1 SH2D6 XIRP1 CHST11 RYR1 ITGBL1 UCA1 ETV2 ASPDH APOC4 C17orf107 MAPK11 CCL22
TMEM63C MMEL1 PGM5 GFI1B MRAP CYP17A1 RAB38 ST18 WT1 STOX2 SLC22A1 STMN4 ADAM2 PREX1 MIR9-1HG BMP2 ADCY4 EPB41L4A FHOD3 HAVCR2 ARHGAP24 PLPP2 GPR180 SLC13A4 KCTD12
HES7 PXT1 TENT5C HUS1B GCGR EMID1 RASGEF1A TSTD1 RUNX3 FADS6 MACROD2 APOBEC3H MSI1 BLNK FGFR2 WFDC3 CALHM2 SLC34A2 EYS KLHDC1 CALML6 DPYSL3 HOXC13 FSIP1 SCN4B
SLC34A3 SHISA4 LHB TUBA8 CNFN IL12RB1 ENKUR FOSB CPT1C GRIP1 DLX5 PHYHIP KNDC1 GUSBP3 ATP13A4 ELF5 DPY19L2P3 CHRDL2 CYP2C8 CCDC154 NCALD TNFSF14 SLC6A13 GNAO1 TLL2
NTSR1 SNPH P2RX3 NAV1 ECHDC3 PLCE1 FAM171B CORIN VWDE CD300A CTNND2 RAB40A CES4A HPSE MMRN2 CD164L2 LDLRAD2 C2CD4A ASPRV1 PCDHA10 EMX1 SPAG8 ADORA2A EPN3 GUCA2A
IL15 CTRB2 C1QTNF12 SLC25A10 LINGO1 GALR2 SNORA22 CAV2 MYBPH KPNA7 SLC22A4 LOC93432 H4C4 CLN6 CD82 CYP26B1 RASGRP2 SLC11A1 ZNF862 SELE REM2 DAAM2 SLC5A10 SAMSN1 GDF9
TNFSF15 SRL LILRA2 PNMA2 CCL20 B3GNT4 RBM20 LRFN4 LGALS7 GLOD5 GALNT6 ZIC2 FA2H FCRLB CYRIA LOC400548 NRTN GALNT12 SH2D2A C5orf47 HBA2 ZNF385A ACTA1 CTSS FAM78B
CKMT1A ATP6V0C DSCAML1 PEDS1-UBE2V1 MPO MCF2L2 MYO3B MAG TRIM6 CBFA2T3 NCAN ALDH1L2 THSD1 ADCY10 TRIM55 PGLYRP2 CD300LG TRIM46 SYNPR HEYL F2RL2 SVEP1 KLK2 RNF150 HSD17B13
VAT1L NINJ2 SLC22A13 MAP6D1 IRS2 TMEM212 C11orf96 BNIP5 MAP3K5 DISP3 GBA3 PCDHGA10 FOXJ1 PLAAT4 LRP3 CYGB RBM38 CCR7 LAMC3 DRD4 FAM81A JDP2 STPG4 BIRC3 RBM17
FAM89B GLIS2 GAST AADAC EFHD1 CTSK GRIP2 ANKDD1A NPB NKAIN2 H2BC17 ADAP1 CDH10 SULT6B1 PKIA COL8A2 PCDHGA9 FABP6 MGAT3 MGAT5B LINC01816 LRFN1 ENG IFI27 TNFRSF6B
UNC5B AKT3 MYO1F ABCA9 ABLIM2 USH1G SAT1 ABCA4 TEF TEKT5 RHCE TIMD4 SAP25 ARHGAP18 PRDM6 CDK14 RAB26 PDLIM4 NBL1 BGN LAMB3 ZNF296 CCDC17 SLC7A11 SLC45A4
LNX1 SH2D3C HCN2 LFNG GHR IL33R WIPF1 SIPA1L2 RASL11A NRN1 ATP8A2 ARHGEF4 BANK1 FAM151A COL6A3 SOX7 ROBO2 ENTPD8 ZNF534 LPA PCDHGA3 KLHL3 ZNF488 PPP2R2C NFATC1
SNORA71B CLEC18C CTF1 IL34 APIP DNAH5 ARTN TSSK4 ANKRD34A ACD YES1 CHD5 HABP2 DOHH PCDHGC3 HOXD1 DPCD SRGAP3 MIA CACNG4 TULP2 PKD2L1 C1QL1 BCL2L10 PTGES
FAM13C FBXL13 CA4 LGI3 RASGRP1 PRF1 RTL1 LCTL COPZ2 POU2F2 IFIT2 GAD1 EXOC3L2 NMI SYNPO SLC19A1 ZDHHC19 METTL27 SCARF2 RGS22 ADPRH OBSCN TRH TDRD12 GAS6
SPATA12 ACSL4 TMC4 DKK4 NID2 SLC37A1 LEF1 ZSCAN4 SLC22A7 TPPP BCL3 KISS1R BBLN TRAF7 TAC3 ALOX12B ZBTB7C NEURL1B TOR2A PEX7 SORCS2 PCDHGB3 SCAMP4 DNAH12 SYCE2
FBRS LY96 EGR1 EFNB3 UQCR10 HOXA9 SLC12A5 PBX1 SBK1 CPNE7 EFNB1 ARG1 ZNF517 SMPX FMN1 ZBTB45 MALAT1 CRYAB OVCA2 DLX3 APC2 IGFBP1 KCNIP2 CLIP4 SLC25A48
